Organism: Homo sapiens
Source: Enrichr library LINCS L1000 Chem Pert
Set type: genes differentially expressed after treatment with a drug or compound
Resource: https://clue.io/

Up-regulated or higher (70):
PSME2, CD4, KLHL20, RPL18, GRID2, CACNG4, HINT1, PPAN, ZBTB3, CCKAR, NQO2, FLNC, PRDM5, PKLR, DDX28, EDEM2, NPEPL1, WNT7A, CERS4, CUL9, PLXDC1, SPINK2, RNASEH2A, ALDH3A1, CXXC1,
XBP1, RPA1, ZSCAN12, CRBN, INPP5B, AQP1, DUSP3, CAPRIN1, RIMS2, AASS, NUP85, QPCTL, CIAO3, SLC38A7, GLO1, RFPL2, PLXNA1, PTPRC, KCNK1, ATP5MJ, WSB2, HDC, CRYGB, AKT1, PRX,
REEP4, WFDC8, ADCK2, ADARB1, EDA2R, DDB1, CD44, CDKN2D, RFX1, RREB1, TAF4, ODAD2, XK, STAMBP, CEP290, SLC3A2, BBIP1, AOC2, SLC29A1, PLSCR2

Down-regulated or lower (93):
CD164, ACSL5, DICER1, EGR1, CCL8, PROS1, FBN2, CTSD, ME2, ABCB6, FN3K, GPR161, CACYBP, TP53, P2RY13, ITGA7, ADI1, IFT122, ARHGEF12, KCNJ13, MOG, ATG12, STC1, HAO1, CSPG4,
GOLPH3L, ALG8, KRT12, IFT74, INVS, MBNL2, NUP205, APOD, NUP210, APOC4, CCDC144A, ADCY1, CDS2, CSNK2A1, TARBP1, GPR135, CLASP2, TRAPPC6A, KARS1, BCAT1, ASGR1, ACSBG1, DLK2, CYLD, CD84,
IFI16, GNB5, HNRNPH2, PIK3C2B, ADH1B, BAZ2A, EIF3G, TUBB6, APAF1, PIGB, PIGK, CTNNA1, KCNJ14, NAXD, VPS72, ADD3, CPNE1, ATP6V0D1, CDC42, APEH, CDH8, NOTCH1, GRB14, MAP7D1, DEPP1,
ESRRB, GYS1, E2F4, PAFAH1B1, ALDH1B1, IKBKB, ETS2, EVPL, CORO1A, DSG2, PLS1, BID, FZD7, CHRDL1, SKP1, AZI2, MAPK9, DNAH3

Gene list: CPC014 VCAP 24H-d3943-10.0
